Organism: Homo sapiens
Source: Harmonizome dataset LINCS L1000 CMAP Signatures of Differentially Expressed Genes for Small Molecules
Set type: small molecule perturbation
Association: gene-small molecule associations by differential expression of gene following small molecule perturbation
Measurement: gene expression by L1000 assay

Increased expression (44):
SERPINF1, ATF3, CLDN10, NR4A1, CDKN1A, DUSP5, HSPA6, GADD45B, NBL1, CTSK, HSPA1A, IER5, IDH2, NR4A3, BTG2, SPON1, MAN1A1, H2AC6, NR4A2, CD9, 1060P11.3, TFRC, DUSP2, FOSB, KLF4,
SIK1, LOC100505650, SLC26A2, MICAL2, ZNF331, FBLN1, DNAJB1, ID1, PAPSS2, TCIM, RGS2, CALM1, H1-2, H2BC12L, H2BC5, ZFP36, H3C10, AK1, STAP2

Decreased expression (58):
- SELL (selectin L)
- SPRED2 (sprouty related EVH1 domain containing 2)
- AZGP1 (alpha-2-glycoprotein 1, zinc-binding)
- ELANE (elastase, neutrophil expressed)
- ITGBL1 (integrin subunit beta like 1)
- RNASE2 (ribonuclease A family member 2)
- SPOCK1 (SPARC (osteonectin), cwcv and kazal like domains proteoglycan 1)
- CCL2 (C-C motif chemokine ligand 2)
- PRPF4 (pre-mRNA splicing tri-snRNP complex factor PRPF4)
- AMOTL2 (angiomotin like 2)
- SNRPE (small nuclear ribonucleoprotein polypeptide E)
- MS4A3 (membrane spanning 4-domains A3)
- MAP1B (microtubule associated protein 1B)
- PLAC8 (placenta associated 8)
- MX2 (MX dynamin like GTPase 2)
- CSTA (cystatin A)
- ALCAM (activated leukocyte cell adhesion molecule)
- TFPI2 (tissue factor pathway inhibitor 2)
- ACSL1 (acyl-CoA synthetase long chain family member 1)
- SUB1 (SUB1 regulator of transcription)
- EREG (epiregulin)
- KRT18 (keratin 18)
- BEX1 (brain expressed X-linked 1)
- APOD (apolipoprotein D)
- TLR4 (toll like receptor 4)
- ADIPOQ (adiponectin, C1Q and collagen domain containing)
- ADGRG2 (adhesion G protein-coupled receptor G2)
- HOXA10 (homeobox A10)
- SEC61G (SEC61 translocon subunit gamma)
- FNDC3B (fibronectin type III domain containing 3B)
- FXYD5 (FXYD domain containing ion transport regulator 5)
- ANXA1 (annexin A1)
- CFD (complement factor D)
- ARID5B (AT-rich interaction domain 5B)
- NPTX2 (neuronal pentraxin 2)
- TNS3 (tensin 3)
- CTSG (cathepsin G)
- MAP3K1 (mitogen-activated protein kinase kinase kinase 1)
- SRGN (serglycin)
- LYPLA1 (lysophospholipase 1)
- TARP (TCR gamma alternate reading frame protein)
- S100P (S100 calcium binding protein P)
- MRPS18B (mitochondrial ribosomal protein S18B)
- SUV39H1 (SUV39H1 histone lysine methyltransferase)
- AZU1 (azurocidin 1)
- HOXB6 (homeobox B6)
- F5 (coagulation factor V)
- ATF1 (activating transcription factor 1)
- TNFSF10 (TNF superfamily member 10)
- DKK1 (dickkopf Wnt signaling pathway inhibitor 1)
- PUF60 (poly(U) binding splicing factor 60)
- RNASE3 (ribonuclease A family member 3)
- CPD (carboxypeptidase D)
- MNDA (myeloid cell nuclear differentiation antigen)
- PLAAT3 (phospholipase A and acyltransferase 3)
- MPO (myeloperoxidase)
- RNF128 (ring finger protein 128)
- IRS2 (insulin receptor substrate 2)

Gene list: BRD-K64890080_BI-2536_HS578T_3_h_1.11_um
